Organism: Homo sapiens
Source: MSigDB 2026.2.Hs, computational perturbation signatures

Members (295):
ABCG1, ACE2, ALOXE3, ALPG, ALS2CL, ANAPC16, ANKRD65, ANO9, AP1S3, ARHGAP27, ARHGAP8, ARHGEF16, ARHGEF5, ARL11, ARRDC1, ASCL2, BAIAP2L1, BARX2, BCAS1, BICDL2, BIK, BLNK, BSPRY, C10orf95, C11orf52,
C19orf33, C1orf116, C1orf210, C2orf15, C4orf36, C6orf132, CA2, CALB1, CAMSAP3, CASZ1, CBLC, CCDC187, CCL22, CDC42BPG, CDC42SE2, CDC50B, CDH1, CDH3, CDS1, CEACAM6, CEBPA, CGN, CHMP4A, CHMP4C, CIMAP2,
CLDN16, CLDN7, CLDN9, CLMB, CLTRN, CNKSR1, COL17A1, CRACDL, CRACR2B, CRB3, CRYBG2, CTSV, CXCL16, CYP4B1, CYP4F12, CYP4F3, CYSRT1, DAPP1, DEFB1, DENND1C, DNAH3, DOK7, DSP, DUOX1, EEF1AKMT4,
EFNA1, ELF3, ELMO3, ELOVL7, ENTPD2, EPCAM, EPHA1, EPN3, EPPK1, EPS8L1, ERP27, ESPN, ESRP1, ESRP2, EVPL, EZR, F11R, FA2H, FAAH2, FAM110C, FERMT1, FGD3, FGD6, FGFBP1, FGFR3,
FOXA1, FUT1, FUT2, FUT3, FUT6, FXYD3, FZD5, GALNT3, GFY, GGT6, GJB2, GJB3, GJB5, GJB6, GPR160, GPR87, GPX2, GRB7, GREP1, GRHL1, GRHL2, GRHL3, GRTP1, GSTO2, HACD2,
HAP1, HDHD3, HES2, HID1, HSD11B2, HSD17B8, HSH2D, IFNLR1, ILDR1, INAVA, IQANK1, IRF6, ITPKC, JAG2, JUP, KDF1, KIAA0040, KLC3, KLF5, KLK10, KPNA7, LAD1, LAMP3, LARGE2, LGALS9B,
LGALS9C, LIPH, LLGL2, LMNTD2, LNX2, LSR, LY6D, LY9, MAB21L4, MAL2, MAP3K9, MAP7, MAPK13, MARVELD2, MARVELD3, MGAT4A, MIA2, MISP, MPZL2, MPZL3, MST1R, MT-CO3, MT-ND1, MUC16, MUC20,
MUC3A, MUC4, MYCL, MYH14, MYO5C, MYORG, N4BP3, NCF1, NEBL, NET1, NKX1-2, NOXA1, NRARP, NTF4, NUP62CL, OCLN, OPLAH, OVOL1, OVOL2, P2RY2, PAK6, PARD6B, PATJ, PCSK6, PERP,
PGAP2, PKP2, PKP3, PLA2G4E, PLA2G4F, PLCG2, PLCXD2, PLS1, POF1B, PPL, PPP1R14C, PPP2R5A, PRKCH, PRODH, PRR15L, PRRG2, PRRG4, PRSS16, PRSS22, PRSS8, PSD4, PTBP3, PTK6, PTPN3, PTPN6,
RAB19, RAB25, RASSF6, RASSF7, RBBP8NL, RBM47, RHOD, RHOV, RND1, RNF223, RNF43, RPP25L, S100A14, S100P, SACK1A, SACK1F, SACK1H, SCEL, SERPINB5, SFN, SH2D3A, SLC15A2, SLC29A3, SLC37A1, SLC7A5,
SMIM22, SOWAHB, SPINK5, SPINT1, SPINT2, ST14, STRBP, STX19, STXBP2, SULT1A1, SYK, SYNGR2, SYTL1, TC2N, TES, TESMIN, TGFA, TIGD3, TJP3, TMC4, TMC8, TMEM102, TMEM141, TMEM238, TMEM41A,
TMEM52, TMPRSS13, TNK1, TPD52, TPD52L1, TSTD1, TTC22, TTC9, UPK3B, USH1G, USP43, VAMP8, VGLL1, VWA2, WNT10A, ZDHHC12, ZNF165, ZNF185, ZNF296, ZP3

Gene list: GENES_CORRELATED_WITH_COL1A1_DEPENDENCY
Genes correlated with the sensitivity to CRISPR knockdown of gene COL1A1. The procedure to generate this gene set is as follows: we began by generating a CRISPR sensitivity vector using the negative relative cell viability readouts from the DepMap CRISPR screen (release 25Q3, Broad Institute) for gene COL1A1. We aligned this dependency data with DepMap global mRNA expression data (CCLE mRNA, release 25Q3), retaining only the 1,106 cell lines present in both datasets. The overlapping samples were randomly partitioned into a Training Set (66%) and a Test Set (34%). Using an information-theoretic association metric, we quantified the association between the CRISPR dependency target and the mRNA expression of every gene in the training set. This process ranked genes based on how closely their expression aligned with the specific gene COL1A1 CRISPR dependency. Subsequently, we performed a gene set optimization procedure. Using varying numbers of the top-ranked genes we constructed candidate gene signatures. We then computed the association of their ssGSEA-derived enrichment scores against the CRISPR target, and identified the gene set size that maximized the association score in the training data. This procedure defined the final genetic perturbation-based gene set for gene COL1A1. Finally, we validated the gene set against the target in the test set to ensure it exceeded a minimum association threshold (0.20).
